Organism: Homo sapiens
Source: CM4AI KOLF21J CRISPRi Gene Perturbation Atlas, Harmonizome

Up-regulated genes (249):
IFT22 BTBD16 ARID2 TPPP3 FAM216B PRSS33 OLIG1 GABRD POT1 SDHD RBKS TRIM7 OSGIN1 PBRM1 GPR55 FGFBP1 CCDC166 TP53AIP1 ARSF KHDC3L PLA2G5 ACSS3 PLEKHA7 TMEM8B KRTAP19-8
ACADL OC90 PFKM SLC22A9 LRRD1 PRDM12 PLEKHM1 TAF7L CYP17A1 TUBA8 OR51L1 FZD1 ASB5 H2AC1 IMPG2 C1D ASB11 TMEM217 SOST CDC20 P2RY13 CD19 SLC25A31 SLC23A3 IRX4
GOLGA6L4 PAGE2B STAP1 CCDC137 OR9H1 SLC32A1 TPMT B3GNT8 SMIM13 PLA1A AFM C16orf78 ETV7 UNC45B VAMP8 SVIP LAYN SOWAHB GOLGA8N GREM1 OR52H1 THBD URAD ANGPTL3 C4orf17
ARHGEF25 TNFRSF10A GPBAR1 KIF26A TBC1D3I GPR85 ACTL8 ASAP2 PRDM1 ANKRD30A OCM PDE7B CYP2D6 FSHR LRRC74A CD86 ADAD2 PAGE4 WNT9B TFAP2A KLK7 CPLX4 LEKR1 GAP43 CNIH3
NME7 TMEM260 TNFRSF1B SPATA4 C1orf141 ARAP1 TINF2 SUN2 DMBX1 CACNA1B ACOT12 C2CD4A KASH5 SH2D6 SLC9A2 RSPO1 CASR ARHGEF40 APOL3 MARCHF9 OVCH1 MYOM2 OTP PRDM7 CHUK
PRPF6 SMTN OPRL1 DND1 LLGL2 GRAMD1C CHRM4 ODAM TAF1L SLC7A9 SPESP1 PHOX2A TM4SF20 OR2J3 CATSPERT TLR6 RGPD3 IL21R VMA12 MAGEB3 CRYBB3 EIF4EBP3 TFPI2 TMPRSS12 POLR1G
SLC30A10 HAVCR1 CPLX1 CRYGA DPPA4 FAM222A SPAAR OR3A3 H2BC1 PRM1 ZNF845 RSAD2 PSCA SKOR1 BRD3OS FIBIN LYZL4 SSTR1 CLEC1A MOS ORC4 GGT5 SLC6A4 DNAJC4 SYNPO2L
STING1 P2RY2 ERICH3 FOXP3 INHBC C5AR2 MEA1 SPDYE2B PSD2 ITGAM GTSF1 MTNR1B CPA4 DMTN POTEI OR13C2 CAT NYX GLOD5 C11orf96 ASIC4 SRGN MEI1 TNRC6A SMIM32
IL19 PPP1R3G CD300LF RNF183 SLC38A3 ALPG CLPSL1 PLCD4 PSKH2 BTNL8 F5 METTL24 PDE6A SH2D1B PIH1D2 CXCR6 TTC16 HTR3C ENPP6 NPAP1 BAAT FOXD1 DMRTC1 ASPA MYADML2
COLEC10 TLR8 CX3CR1 MYO15B OR2F1 PEX1 WNT7A MYH6 FAM186A RSPH3 FCGR2A TTC36 MPO NEK3 USF2 CD96 MLF2 ADGRG4 TFPI EQTN LYPD5 RETNLB CTAGE4 LTV1

Silenced gene: ZKSCAN4
